# CPC001 VCAP 24H-cgp 12177 hydrochloride-10.0

Organism: Homo sapiens
Source: Enrichr library LINCS L1000 Chem Pert
Set type: genes differentially expressed after treatment with a drug or compound
Resource: https://clue.io/

Up-regulated or higher (11):
ALG8, CRLF2, DHRS2, DNAJC4, DPYD, JADE2, KEAP1, LYRM1, NFIL3, PSMC6, QTMAN

Down-regulated or lower (13):
- NOX4 (NADPH oxidase 4)
- TCF12 (transcription factor 12)
- CALU (calumenin)
- SLC30A3 (solute carrier family 30 member 3)
- SFI1 (SFI1 centrin binding protein)
- LHCGR (luteinizing hormone/choriogonadotropin receptor)
- COPZ1 (coat protein complex I subunit zeta 1)
- MVB12B (multivesicular body subunit 12B)
- RBCK1 (RANBP2-type and C3HC4-type zinc finger containing 1)
- ATP6V0E1 (ATPase H+ transporting V0 subunit e1)
- ADAM17 (ADAM metallopeptidase domain 17)
- ALOX5AP (arachidonate 5-lipoxygenase activating protein)
- ABCA6 (ATP binding cassette subfamily A member 6)
